Gene list: Bmp mscs transcripts regulated list, PMC6997588 (Table2)
Species: Homo sapiens
Database: Enrichr library Table Mining of CRISPR Studies
Study: PMC6997588
Set type: hits from tables of published CRISPR screens

Genes (39):
ABI3BP ACTL6A ANGPTL4 CD248 CDC42EP5 CLEC3B CLU CNP EGR1 EPHB3 EST ETS2 FKBP8 FNTB FXYD1 HAGH HSPA1A HSPB1 IFITM1 IGF1 MT1 OTOR PAFAH1B1 PSMB10 PSMC4
RND2 SAFB2 SFXN3 SSBP2 SSBP4 SUGP2 SYNPO TAP2 THAP7 TLE2 TSPAN7 UGCG VAMP2 VAT1
